# GSE235587 2 V 0 MITOXANTRONE HUMAN (part 1 of 2)

Organism: Homo sapiens
Source: Enrichr library RummaGEO DrugPerturbations 2025
Set type: genes differentially expressed after treatment with a drug or compound
Resource: https://rummageo.com/

Up-regulated or higher (1548):
LASP1, SMPD1, RFWD3, DMXL2, DHRS9, NRG4, ANXA11, SELENOM, RABEP2, FAM222A, FAM53C, MLC1, RBPMS, HYAL2, IFT81, CYBRD1, INTS5, HES2, TUFT1, SBDS, VOPP1, BHLHE40, BCL6, OSR2, PRXL2A,
APOL3, GNAL, ATP6V1F, HSDL2, BCO2, SAMD8, IL2RB, BDKRB2, DOC2A, PRAG1, SEMA7A, HELZ2, CRAT, ADGRF4, DES, PACSIN2, CRLF2, SYNJ2BP, GM2A, MSH2, CSPG4, TMOD1, SH3BP1, TSPAN9, NATD1,
PREX1, TMEM40, OPTN, RTN4R, SLC38A3, PIH1D2, RAC2, EEF1A2, CDON, QSOX1, C2CD4C, INHBA, GPNMB, REEP6, WDR81, RFX8, ACAA2, PAG1, GALNT5, RTP4, ACO1, LAMP3, TMEM255B, FAM117A, MAPK8IP2,
PDE4DIP, SLC9A1, SLC22A17, DUSP4, CGB8, KRT85, CKMT1B, NLRP1, GYG1, ZNF107, TRIM22, GJA3, OAZ3, IL1R2, PCSK1, TSPAN33, FAIM, IFI35, SYNGR1, PLAGL1, RUNDC3A, CACNA1D, NFKB2, OXCT1, ABR,
CTSA, ARFGAP1, ACTL8, DHRS1, PLA2G4F, ARHGEF28, AGTRAP, FAM161B, TNNI3, SERPINB7, OLFML2A, KYNU, AOC1, CTTN, PADI3, MYBL2, SLC66A1, SAMD12, DOLK, HLA-C, PADI1, SNX33, DDO, ASAP3, RNASEH2A,
ZNF837, IFFO2, STAT2, KAT2B, HOXB13, RIMBP3, LMCD1, DENND3, DLGAP4, YIPF1, PIP4K2C, TPMT, TNFAIP8L2-SCNM1, F12, CEACAM1, MGLL, KLHL7, IDH2, TJP2, FLOT2, JPH3, RIGI, ACKR3, HTR3A, CSTB,
EDN2, H2BC12, PPP1R14C, KIF5C, RSPH1, CASP1, P2RX7, GGTLC2, NCBP1, P2RX6, ARPC1B, DNAJC12, PRR5L, UBAP2, CDH18, KCNMA1, ABI1, CSRP2, ATP10D, TENT5C, MED12L, HDAC9, AMBRA1, LIPH, SCN4B,
EMID1, POLE4, STK10, PARP10, EBI3, C3orf70, RHOBTB2, FRMD5, SHBG, ITM2C, EGFL6, LCE1F, PDZD2, DRD2, TOP3B, SPINK6, ETNK2, GLP2R, ERMP1, HHLA2, TTYH2, LOXL2, SMARCA1, RAD51AP1, RAB5IF,
BMAL2, P4HA2, LIMK2, TUBA1A, FGF1, FKBPL, PPP2R2B, CCDC136, GNPDA1, EFR3B, PADI2, CPTP, DBR1, NT5C2, SYTL3, PSENEN, FAABTP, CCL26, PI4KB, ACCS, VASN, ALKBH1, MYO1E, RALB, BMERB1,
SPRY3, KCNG3, HIVEP1, NKX1-2, PRR13, BNC1, DTL, FLVCR2, SH3PXD2A, PROS1, BSCL2, DECR2, OAT, RELB, CPA4, GNG4, RAB29, OAS3, RIC8A, TGIF1, TRIM29, SYT3, TDRKH, MAP4K4, DYRK3,
CDA, SYT17, RAB11A, DAPK3, MYRF, FRMPD4, ROPN1L, RAB7B, TBC1D13, ATL1, ATG2A, INKA2, DMBT1, RAP1A, NAV1, PSCA, STARD13, LMX1B, PODNL1, KCNQ2, PLPPR2, MYLK, EPPK1, LMAN2L, PFKFB2,
VWA5A, DGKZ, RNASEL, PEX6, FKBP1B, CMTM3, OTULINL, HLA-DMA, CCNE2, KAT2A, EDN1, MPZL2, MAPK1IP1L, USP2, KDELR2, TRAF3IP2, SECTM1, CCND2, ABHD8, PINK1, CCDC32, GPR143, ARL4C, ORMDL3, CAMK2N1,
VAT1, RHOBTB1, NINJ2, SH3PXD2B, RGL2, ECD, IFIT3, SH2D3C, SLC12A7, ADAMTS17, THSD1, MICALL2, PSG8, TGM6, HEG1, HIVEP2, MUC3B, ANKRD2, UAP1, TIMP1, CERS1, FBXO27, TDRD7, CCDC28B, CBFA2T3,
HEXA, HLA-DMB, SNRNP25, MMP2, XDH, PON2, DMRT1, CARD16, TGFBI, GMIP, TXNDC17, ESPN, APCDD1L, TMEM150C, PDLIM2, AHNAK2, BUB1B-PAK6, REEP1, THAP10, PSEN1, SEC22B, SCARA3, MELK, FOXN4, CFH,
RCBTB2, WNT3A, RBM47, NBR1, OTUB2, PRICKLE1, OTUD5, ABHD4, MTHFR, SLC41A1, TUBA4A, SP8, ANKRD13A, CCDC69, MEF2A, HOMER3, SNX12, MAP1LC3B, FNDC3B, SLC43A2, SYTL2, HSH2D, GDA, KIF13B, GSN,
COL8A2, KDM1B, AKAP6, PNMA2, SLC25A48, YPEL2, PPM1H, UQCC5, PRKCQ, ICA1L, AMACR, SEPTIN8, OGDH, KDELR3, GDF11, MAPRE1, C3orf52, KSR1, FBXO16, HRNR, PML, SERPINH1, PARP12, SMAGP, TCAIM,
SPOCD1, PLOD3, STXBP3, KATNAL1, ENPP2, PCLAF, UBL3, CLSTN3, GPSM3, GSTO1, NSG1, CCDC80, EPOP, ARSA, ABCD1, SQOR, CD163L1, NKAIN1, ANAPC13, ZBTB1, FGF18, GPR155, RDH16, FKBP15, CTSH,
CYB561D2, CABP7, SMG5, DENND10, ENC1, HPS5, IRS4, MUCL3, CTSV, GALNT6, TP53I3, GBA1, GATA6, CARMIL1, AP2A2, TJP3, TMEM266, TUBB3, ATP6V0D1, DLC1, TRIP4, ACTR2, TIPIN, PIWIL1, PIK3R3,
LNX2, MED24, DNM1, AKAP12, CCHCR1, MATN2, KRT75, ALDH1A3, PXDC1, SAXO2, MT2A, SERPINF1, IFIT1, MPPE1, GPRIN2, SLC35E4, APMAP, GRIN2B, FNIP2, GLUL, TPRN, C1QL4, LCE7A, CENPU, PMEL,
DOCK8, IGFBP4, ZCCHC24, CRABP1, KLF6, DUSP5, CGN, PNPLA3, TESC, RNF167, SLC50A1, ESCO2, MFGE8, FXYD3, NSF, L1CAM, VWA7, ACSL5, TYSND1, ZMYND15, GPC4, OAS1, CERCAM, KLHL21, KRT83,
NCAPG, COLGALT1, PYGL, SPTAN1, TBC1D9, RYR2, PCYOX1, GOLGA7B, TNNC1, PLEKHB2, DISC1, STOX2, PHEX, DRC10, PHLDB1, KDM5B, SNAP29, PCOLCE2, ZNF704, FGFR3, NEK9, SIPA1, FAM110A, SLC38A1, MPG,
ECM1, SEZ6L2, COL16A1, CYP1A1, SCNN1B, GSTT2, TBKBP1, ATP2C2, MAT1A, FNBP1L, GCNT2, KLHDC7A, GALNS, PNKD, GAST, MAPRE2, NRGN, NCEH1, CSTF3, DPYSL5, WDR26, DYDC2, SHMT1, SUPT7L, AP1S1,
IL7R, PI3, LACC1, LRRC17, PPP2R5B, PCDHGC3, SGK1, TRIM47, AKAP5, SDCBP, KIAA2013, ANXA6, NFATC2, PEX3, SLC7A8, SMAD3, TANC2, RBBP9, APOLD1, DDX20, LRATD1, DMD, GNG2, CARD10, UBA7,
ARHGAP44, CTSF, TCF7L1, PLCH2, CHST11, PEA15, TMEM92, HPRT1, GBP2, INPPL1, WDHD1, SDSL, GJB5, SERTAD1, IFI6, ACAD11, HIF1A, CDPF1, CD58, ABCG2, EMP3, KCTD11, NRP1, ADORA1, TUBAL3,
ACTBL2, FIBCD1, GRN, NACAD, CPNE7, PTAFR, ANKRD34A, NPPC, STK32C, POLR2A, HNF1A, TIMP3, ANAPC5, GLIPR2, MMP10, ACOX2, MKNK1, CSPG5, SFXN3, ERCC6, B2M, BTN3A3, TUBB2A, TAX1BP3, SEC14L2,
SLC10A3, CHPF2, SARAF, CALD1, PPME1, RIMBP3B, HOXC13, BMP1, CD300C, PSAPL1, ECE1, LPIN2, FAM111A, ABTB2, SIRPA, ITGA5, SAA2, SUSD6, RGS19, PIGG, PROSER2, EPAS1, SPAG1, CHGB, SLC39A1,
CYB561A3, ALDH4A1, CYP2J2, TENT5A, TLL2, SLC12A6, DCT, FOSB, ATOSA, BASP1, TMEM37, TLCD2, LGI3, PCDH10, INO80C, PHYH, SIX2, TRIM45, PRKCSH, FABP5, APOL1, ANKRD28, TMEM102, CLSTN1, PLK2,
DNAJB4, BDH2, CD59, CYP19A1, NFASC, ARRB1, IFITM1, OSBPL2, ATP1B3, GNB4, SOWAHB, MITF, KLK8, LUZP1, PALS1, SHISAL1, HEXB, OSBP2, SNAI2, TCTA, ATAD3B, RIPK1, NETO2, TM2D2, FZR1,
CAVIN1, ATP2C1, AAK1, QPRT, SAMD4A, EFNA1, VCX3A, AGPAT2, BAHD1, SERPINA9, MTUS2, GMPR, TSC2, MXRA5, RAB30, PLEKHH2, ANKDD1A, MICOS10-NBL1, TOR1AIP2, CROT, COBL, DNAJC28, ABCA13, IKBKE, APLP2,
LGI2, SEPTIN6, TFDP2, SLC49A4, HOGA1, TP53INP2, TMEM237, ISM2, EEPD1, RNF114, WWTR1, TMX1, ANK1, CNTFR, LHX2, MAST2, CASP10, KIF3C, NIPAL1, C9orf43, APOL6, LACTB, NKX3-1, CREG2, CCDC102A,
SYNPO, RHOU, PSMB9, VPS37B, EHHADH, LYLDT1, TRIML2, SRPX2, WDR47, SNCB, GREB1, KCNJ12, CDC37, KRT32, KIF26A, CYP4F22, SELL, CRYBB2, CFAP184, PTGFRN, KRTAP3-1, ASTL, CDR2L, ARHGAP27, CACNA1C,
SLC8B1, UBR1, ATP2A3, TNFAIP1, CLSPN, NPTXR, PHYHIP, RAB11FIP5, APBB1, TBC1D7, CDH24, PLOD1, GRAP2, PSD4, PACSIN1, YKT6, PWWP2B, SLC26A6, ATP1A3, CCDC24, KRTAP2-3, ARG2, ABAT, BIK, COX14,
ADGRB2, HCFC2, NKD1, CALCOCO1, VDR, CXXC5, SOX13, ACTR8, ELMO1, MAP1B, INAVA, SCAMP5, UNC5A, GLMP, CRTAC1, MMP17, AP1B1, NCS1, RAB11FIP1, GALNT12, PPIC, NMNAT2, THOC3, ARF4, JUN,
DRAM1, MORN2, GRAMD1C, WAS, NF2, NPEPL1, DIXDC1, APOL2, RNFT1, CRISPLD1, RBM38, RAB6B, AIF1L, TMEM63C, PGBD5, ETS1, ACBD7, SLITRK6, SRGAP2, CNN1, EGLN3, BORCS8, HTR1D, PALMD, RHBDL3,
MAF, TYRO3, ADI1, RABIF, EN1, ATP6V1A, EPS8L1, SLC45A3, ADD3, HPCAL4, LDAF1, ADRA1D, UCP2, TOR1B, PDXK, FHDC1, TIMP2, NLRC5, RADX, PLCG2, CD68, EPS8L2, ANKRD33B, MYBL1, GABBR2,
GLRX, SFXN5, LAMC3, PLAT, APOBEC3B, ACOX1, STAT1, NRBP2, ISG15, BRK1, LAMA4, TMEM132A, GPR137C, CLTCL1, KLHDC3, USP18, NCDN, IPCEF1, SLC12A5, M6PR, LANCL2, ZSWIM3, PHETA1, MMRN2, REXO2,
CITED2, TTPAL, SMARCA2, GAS7, WNK2, MUC1, CHRNB1, C1S, CASZ1, PLS1, DHRS3, CCM2L, PGF, FN1, HAUS1, NANS, ATP6V1C1, FBXL13, PDGFRL, RND3, LMO2, IGFBP2, PROCR, HSF2BP, GAD1,
NCF2, RHPN2, PCED1A, VAMP7, CNTNAP2, ABL2, HSPB3, BPNT1, CKMT1A, EMC7, TBC1D2B, EIF4EBP2, GASK1B, CHAF1B, RNF34, PPY, IFT25, CAMK2N2, COTL1, PERP, NOMO2, GLIPR1, SYN1, SORBS1, POFUT1,
LAMB3, ZFYVE1, MAP6D1, FBLIM1, ANO2, CDC42EP4, BTG4, NOCT, MLF1, AK1, SLC37A1, SYK, IGSF3, KLHL6, BCL11B, RBKS, ZER1, TSC22D2, TEX14, PRSS23, TAF9, SPHK1, CCDC116, CLCN7, PLEKHA7,
MTURN, DACT1, CMTR1, CCDC88B, CXCL10, FAM174C, CSRNP2, DOK4, NTN1, ADPRHL1, SDC2, KIAA1549L, ZC2HC1C, AACS, PGM2L1, CD47, CLU, GBP1, TP53I11, TMEM54, MSMB, MTOR, RCAN1, ASRGL1, EHD4,
SCGB1D1, METAP1, DENND2B, CDK5, YPEL5, SYNPO2, ARHGEF37, TPM1, DBNDD2, SYCP2, FCHO2, P3H2, MPP2, TMEM217, VPS18, TVP23C-CDRT4, OTUD1, SMIM29, GPR137B, ASS1, SLC25A35, PAX2, AVPI1, PHTF1, TMCC3,
SAMHD1, TRIM36, SELENOW, ARF3, SGCB, STOX1, CRY1, NID1, TJAP1, S100A13, LIN54, COL6A2, GJB3, DNASE1L1, PBLD, GATA2, GPRASP2, KANK2, GRPR, SLC25A17, TGFB2, TSC22D4, PITPNC1, BAIAP3, NR4A1,
NLRP7, RNF149, DHTKD1, WBP1L, NGEF, SFRP1, LATS2, LGALS3, MAB21L4, WASHC2A, SUSD5, VAMP1, SPOCK1, DSN1, EMC3, PLEK2, ELFN1, KIF1A, SMPDL3B, RASGRP2, MVP, CPNE2, CEP126, C1orf210, GUF1,
GPRC5B, BOC, TIPARP, ELFN2, FGFR4, PARVA, TOLLIP, STING1, TPST1, SYNJ2, SNAPC1, STXBP6, RIMS3, TMEM14A, ATP6V1D, VWF, C1orf116, NTAN1, DNAJB2, RBMS2, CHTF8, VSIR, MYOZ1, PNMA6A, EPHB3,
EFCAB14, EOMES, SFTPA2, COPS8, PLTP, WBP2, RRM2, LPAR5, SLC16A12, HAS3, TSPAN10, LGMN, RNF11, BRF1, ZW10, TRAFD1, ATP8B1, TSPYL2, TFCP2L1, TNFSF15, TMBIM1, SPATA20, REEP3, SPTBN2, TAOK2,
TYK2, RAB13, MICB, IGFBPL1, APPBP2, TUBB6, KLHDC10, NPC2, PTGER4, HARS1, PLIN3, SLC2A3, PRSS8, POPDC1, C1R, GNAI2, TSACC, CAMK1D, MMP12, NPRL3, ARHGEF3, DGKA, TMEM86A, FZD9, FLNB,
MRPS6, NGFR, AP2M1, DYSF, PPP1R13B, CTTNBP2NL, CXADR, IFI44, RINT1, TMEM51, MRPL40, GNA11, ASPHD1, NCKAP5L, UBTD1, QDPR, FCHSD1, TRAM2, HPCAL1, AKAP8L, HLA-A, NOSIP, ST3GAL5, EMILIN2, MYO1B,
P3R3URF-PIK3R3, BIN1, STRA6, FBLN2, PLEKHM1, HSD17B6, PKP1, KCTD10, NIPAL3, PLAAT4, MCF2L2, KMO, GHDC, PARP14, HMOX2, EXO1, TNS1, EHD1, RNF103, IGF2, SLC44A2, HOXA1, SERPINB6, BTBD1, MNS1,
ABLIM3, NEDD4L, HUNK, TM7SF3, GFRA2, CABLES1, GPR176, HDAC11, GFRA3, COPA, IFI27L2, MAP6, ITSN1, METTL22, UFC1, TINCR, ZP3, DAPK2, CIBAR2, PTK7, INKA1, RNF19B, ACP2, ERCC5, PRAP1,
ZBED2, CDC42EP3, PPM1N, RTCA, CYB5R1, KRT4, RORA, C4orf33, DYNC2LI1, EXOC7, FOLR2, CAPN5, RNF20, TOR1AIP1, ACTN1, OFD1, BFSP1, TEX15, MOSPD1, ZNF503, WFS1, DEPDC7, SSC4D, TUBB4A, ITGA2,
ADRB2, SHLD1, SLC29A4, CIMAP1C, PICK1, TLR3, CHRNA4, HDAC1, BMP2, NABP1, OSTF1, SPRING1, RFLNB, TMEM45A, PGGHG, EGFL7, SPINK2, ARNT2, RABGEF1, TMEM229B, DNAJC22, FBXO2, ABHD14A, PLA2G15, GMPPA,
IFIT2, ISG20, SH3TC2, HLA-E, BCL10, PTGES, ZNF425, IRF1, KIFC3, SUPT5H, RFC3, ORMDL2, BRPF3, OLR1, GABARAPL1, EPHX2, SAMD9, IGFL1, CAMK2B, RCAN3, RIN1, ENDOD1, OLFML2B, GLS2, MMP24,
ARHGDIG, ACAA1, ALAS1, SEPTIN3, PTPRH, TMEM179, FAM25G, MARCHF10, CHRNA6, ARMH4, AGL, PRICKLE2, BCAR1, ITGA7, SWI5, PRXL2C, HDHD3, RRAGD, WDCP, NMI, P2RX4, TPD52L2, TWF2, COMMD4, MAP1LC3A,
HAP1, DGCR6L, ACACB, GCH1, ZNFX1, CCN5, KLK5, KLF4, CADM1, ENPP5, RAET1G, JCAD, GGT1, RNF111, DAPL1, IFIT5, EFCAB5, NMRAL1, NFATC2IP, ZNF365, IL1RN, FRMD8, SERINC2, ULK3, SERTM1,
LGALS9, UNC13B, CDIPT, KCNK9, KIAA0930, HBEGF, NTF3, VASH2, FAM13B, COQ10A, BIN2, LGALS3BP, NCSTN, LIMS2, SLC27A2, LZTS3, SLC25A20, KRABD3, STAT3, PPP1R2, TTC14, ADGRG2, LRRN4, SDC3, HIVEP3,
EPN2, SIRT1, ZFHX2, GSTK1, MELTF, CLCN2, LRRC8A, ZYX, ZNF385A, TTLL10, PMEPA1, RETSAT, GAK, NOMO1, ACSF2, SYT7, KRT23, ACER3, ZCCHC12, PRCP, PALM, AZGP1, KSR2, SNAP23, TOB2,
AP1M2, ARHGAP9, FAM171B, APOBEC3C, WNT9A, ATP6V0A4, STARD5, CDYL2, PLEKHO2, SIN3B, HCN4, CDT1, FGFBP1, IPO13, USP11, NR2F2, NDUFA8, DNAH10, CCNE1, SOX6, IFNGR1, PBXIP1, BIRC3, GNS, LAMC2,
ITGA2B, CLDN14, IBA57, CSRP1, SHFL, ZNF774, TNFAIP2, MXD1, MTSS1, MYL6B, ADA, RASSF2, MTSS2, NAGK, SLC4A2, MARVELD1, RASSF6, FAM220A, TMEM125, FSTL4, PPL, KCNK13, CXCL16, DAAM1, SDC4,
ILDR2, FBXO44, SPRYD4, LIMA1, CEMIP, ASMTL, IGFBP3, FBF1, CAMK1, SUPT6H, RAB15, PEAK1, ULBP2, HERC6, AQP11, THY1, ITGA6, CPLX1, CORO1A, ORAI1, CYB5D2, SAMM50, CASP9, OPRL1, GUK1,
PLB1, GRINA, IL32, STRIP2, CHRNA5, NECAP1, TMEM263, MAP2K1, ISY1-RAB43, NCR3LG1, PRRG4, REEP2, ABRACL, TPRG1L, CD82, COL6A1, TRIM26, NUDT19, RYBP, RUSC2, ARHGAP29, MTMR14, FAM50B, ATG4A, BORCS7,
ATF3, SHROOM2, PLEKHA4, NUMB, AQP4, IL31RA, SAMD9L, LCE1C, EDARADD, LDLRAD1, SLC52A3, PLEC, EVPL, SPTLC3, ITPR1, ADSS1, FERMT2, PLEKHG4B, RET, DRC7, CD24, ARL6IP1, FEM1C, DONSON, FPGS,
HYCC1, CEP164, MCOLN3, ATP1B2, HYAL3, ELOF1, CHMP4B, BLNK, FBXL18, BMP4, CEP19, TNS4, PAPSS2, FNDC10, TMUB2, STX11, HLA-DRB1, COL1A1, TMPRSS11E, YPEL3, FBLN5, EEIG1, KIAA1755

Down-regulated or lower (1679):
TSEN15, WRN, PCF11, SART3, PTHLH, L3HYPDH, HIBADH, HNRNPA2B1, BRD10, SLC25A13, AARSD1, NFE2L1, SOAT1, GAS2L3, SFXN1, FPGT, SEC22C, DHX30, NEFL, MLST8, EIF2B5, COX7C, DCLRE1C, BST2, CALCRL,
HMGA2, ZBTB12, KNDC1, VMA21, USP21, P3H4, C19orf12, EEFSEC, GCLM, SLC25A2, DDIT3, XPC, SMN1, NOP56, CHORDC1, CKS2, UNKL, BCL2L2, GPCPD1, SMCO4, CERS4, ZC3H14, ARL6IP6, ICAM5, TDP2,
ALDH3B1, NAXD, BLOC1S6, FAM13A, INTS11, SLC35G1, NTAQ1, SUMO2, RAB28, COQ2, DGKD, WWP2, MTRR, GALNT15, FBXO25, C6orf136, PTPRK, UBE2R2, FDXACB1, MSRB3, NDUFS4, CHTOP, LSM6, TIMM50, USP1

Study: GSE235587
